# dioxybenzone

Organism: Homo sapiens
Source: DSigDB
Evidence: expression signature from Connectivity Map microarrays

Down in HL60 cells (2):
- BAZ2B (bromodomain adjacent to zinc finger domain 2B)
- PANK3 (pantothenate kinase 3)

Up in HL60 cells (2):
RPL37A RPS11

Up in MCF7 cells (1):
IFIT1

Down in PC3 cells (2):
- CYP1B1 (cytochrome P450 family 1 subfamily B member 1)
- TAF15 (TATA-box binding protein associated factor 15)
